Experiment: FOXO3 KO MOUSE GSE18326 CREEDSID GENE 2698 DOWN
Species: Mus musculus (genes given as human orthologs)
Database: ChEA3 benchmark signatures
Content: genes that go down after a single transcription factor is knocked out, knocked down or overexpressed (GEO study)

Genes (316):
A2M ABHD3 ACSS2 ADAMTS1 ADCYAP1R1 ADGRB3 ADM ADRB2 AFAP1L2 AGL AGO4 AGT ALCAM ALDH18A1 ALDH1L2 AMER2 AMPD3 ANGPT2 ANKRD37 APH1B APOE APPL2 AQP4 ARHGDIG ARRDC3
ARRDC4 ATL1 ATP1B2 B4GALNT4 BASP1 BEND5 BHLHE40 BNIP3 BNIP3L C1QL3 CACNA1C CADM2 CADM4 CASTOR2 CAV1 CCNG2 CCPG1 CD109 CDC42EP3 CDH13 CDKN2B CHAC1 CLU CLYBL CNPY1
CNRIP1 CNTN1 COL4A1 COX6B2 COX7A1 COXFA4L2 CREG2 CRLF1 CSGALNACT1 CSPG4 CTNNA2 CTSH CYP46A1 DAPK1 DBP DDIT4 DDX3Y DIRAS2 DLL3 DPP6 DRAXIN DSCAM DUSP13B EGLN1 EGLN3
ELFN1 EMILIN1 EMP2 EN2 ENO2 ENPP5 EPHX2 F3 FAM162A FAT3 FCGRT FGF1 FGF11 FGFR3 FGGY FN1 FOS FOSL2 FOXO3 FREM2 FRRS1L FXYD6 GABARAPL1 GABRB1 GAD1
GADD45A GALE GALK1 GAP43 GBE1 GDPD3 GIPC3 GLS2 GNG2 GNG3 GPR17 GPR176 GRHPR GRP GYS1 HACL1 HDDC2 HEBP1 HECA HES5 HEY1 HEY2 HIBCH HIGD1A HILPDA
HK2 HNF1A HOXA1 HRH1 HSPA4L HTR2B HTRA1 HYAL1 ID2 IER3 IFITM10 IGF1R IGFBP5 IGIP IMMP2L ING3 INHA INSIG2 ITGA7 ITM2A JUN KCNIP3 KDM3A KLF9 LGALSL
LGI1 LGMN LGR5 LHFPL3 LMO1 LNX1 LOXL2 LPIN1 LRRTM2 LTBP4 MAD2L2 MAMDC2 MANSC1 MAP3K1 MAP3K6 MAPK10 MAPT MARF1 MCF2L MERTK MLLT3 MMD2 MUC2 MXD1 MXI1
NAMPT NANOS1 NDRG1 NDRG2 NDRG4 NDUFAF1 NECAB2 NEIL1 NEURL1B NOL3 NPNT NPR2 NR2F1 NRARP NRN1 NTSR2 NUDT18 NUPR1 NXT2 ODAD2 OTX2 P4HA1 P4HA2 PCDH15 PCDHB10
PDGFRA PDK1 PDK2 PDK4 PDLIM3 PDLIM4 PFKFB3 PFKL PFKP PGM2 PHYH PIGQ PIK3IP1 PIM2 PINK1 PKDCC PLA2G7 PLD2 PLEKHA2 PLIN3 PLOD2 PLPP4 PLPPR1 PLPPR5 PLVAP
PM20D2 PPP1R3C PPP1R3G PPP2R2B PRELID2 PRKG2 PRSS35 PVR PXDC1 PYGB PYGL QPCT RAB33A RALGAPA2 RASL11A RDH5 RNF128 RNF182 RPS6KA1 RRAS RSBN1 RSPH9 RUNDC3A RUNDC3B S100A10
SBSN SCG5 SCRG1 SCUBE2 SELENBP1 SEMA4G SESN1 SGIP1 SH3GL3 SH3YL1 SIX3 SLC16A3 SLC29A4 SLC2A1 SLC2A3 SLC37A4 SLC41A2 SLC67A2 SMOC1 SNHG6 SORBS1 SOX2 SPARCL1 SPOCK2 SPON1
SRSF12 SSPN STARD4 STMN3 SUSD4 SYT16 TAFA2 TAGLN3 TASOR TCP11L2 TESC TIMP1 TIPARP TMCC3 TMEM169 TMEM178A TMEM74B TNFAIP8 TPI1 TRIB3 TRIM67 TRIM9 TSACC TSLP TVP23B
TWIST1 TXNDC16 TXNIP U2AF1 UNC13A UNC5B UPP1 UTY VEGFA VIT VLDLR WIPF3 WSB1 YPEL3 YPEL4 ZDHHC2
